Gene list: CPC012 NPC 24H-pd 00735-10.0
Species: Homo sapiens
Database: Enrichr library LINCS L1000 Chem Pert
Set type: genes differentially expressed after treatment with a drug or compound
Resource: https://clue.io/

Up-regulated or higher (46):
- GPRASP3 (G protein-coupled receptor associated sorting protein family member 3)
- DHRS2 (dehydrogenase/reductase 2)
- EPS8 (EGFR pathway substrate 8, signaling adaptor)
- CRB1 (crumbs cell polarity complex component 1)
- SNX13 (sorting nexin 13)
- NR2F6 (nuclear receptor subfamily 2 group F member 6)
- GNG5 (G protein subunit gamma 5)
- ST3GAL6 (ST3 beta-galactoside alpha-2,3-sialyltransferase 6)
- RARB (retinoic acid receptor beta)
- COPZ2 (coat protein complex I subunit zeta 2)
- ZNF783 (zinc finger protein 783)
- ZSCAN2 (zinc finger and SCAN domain containing 2)
- PAF1 (PAF1 component of Paf1/RNA polymerase II complex)
- ACTL8 (actin like 8)
- CSNK1G1 (casein kinase 1 gamma 1)
- ZSWIM1 (zinc finger SWIM-type containing 1)
- PNLIPRP2 (pancreatic lipase related protein 2 (gene/pseudogene))
- NPBWR2 (neuropeptides B and W receptor 2)
- BNC2 (basonuclin zinc finger protein 2)
- PSMA7 (proteasome 20S subunit alpha 7)
- BAZ1B (bromodomain adjacent to zinc finger domain 1B)
- DBT (dihydrolipoamide branched chain transacylase E2)
- ATXN7L1 (ataxin 7 like 1)
- IFNA2 (interferon alpha 2)
- ITGB3 (integrin subunit beta 3)
- KAT7 (lysine acetyltransferase 7)
- PRY (PTPN13 like Y-linked)
- PMPCA (peptidase, mitochondrial processing subunit alpha)
- ACO2 (aconitase 2)
- ZSCAN18 (zinc finger and SCAN domain containing 18)
- ZNHIT2 (zinc finger HIT-type containing 2)
- BBS7 (Bardet-Biedl syndrome 7)
- EPB41L2 (erythrocyte membrane protein band 4.1 like 2)
- SGF29 (SAGA complex associated factor 29)
- ZSCAN5A (zinc finger and SCAN domain containing 5A)
- PMP22 (peripheral myelin protein 22)
- DOCK5 (dedicator of cytokinesis 5)
- CYP2A6 (cytochrome P450 family 2 subfamily A member 6)
- ASMT (acetylserotonin O-methyltransferase)
- KHDRBS3 (KH RNA binding domain containing, signal transduction associated 3)
- CYP1A1 (cytochrome P450 family 1 subfamily A member 1)
- ASCL1 (achaete-scute family bHLH transcription factor 1)
- ATG12 (autophagy related 12)
- C5 (complement C5)
- EIF1B (eukaryotic translation initiation factor 1B)
- DHRS12 (dehydrogenase/reductase 12)

Down-regulated or lower (59):
- DDX31 (DEAD-box helicase 31)
- NRG1 (neuregulin 1)
- CAV1 (caveolin 1)
- ADK (adenosine kinase)
- PLEKHH3 (pleckstrin homology, MyTH4 and FERM domain containing H3)
- ITSN2 (intersectin 2)
- IQSEC3 (IQ motif and Sec7 domain ArfGEF 3)
- NPTN (neuroplastin)
- DNMT3A (DNA methyltransferase 3 alpha)
- KATNA1 (katanin catalytic subunit A1)
- ATP2B2 (ATPase plasma membrane Ca2+ transporting 2)
- MLEC (malectin)
- FERMT2 (FERM domain containing kindlin 2)
- ACTL7A (actin like 7A)
- ITGA5 (integrin subunit alpha 5)
- KCNK5 (potassium two pore domain channel subfamily K member 5)
- ACLY (ATP citrate lyase)
- HSPG2 (heparan sulfate proteoglycan 2)
- JAG2 (jagged canonical Notch ligand 2)
- H2BC8 (H2B clustered histone 8)
- CREBL2 (cAMP responsive element binding protein like 2)
- BAHCC1 (BAH domain and coiled-coil containing 1)
- EDEM3 (ER degradation enhancing alpha-mannosidase like protein 3)
- CEBPZ (CCAAT enhancer binding protein zeta)
- IDUA (alpha-L-iduronidase)
- BNIP3 (BCL2 interacting protein 3)
- TFAP2A (transcription factor AP-2 alpha)
- YME1L1 (YME1 like 1 ATPase)
- TCP11L1 (t-complex 11 like 1)
- NUMA1 (nuclear mitotic apparatus protein 1)
- LIN7A (lin-7 cell polarity scaffold A)
- PHKA1 (phosphorylase kinase regulatory subunit alpha 1)
- PTPRC (protein tyrosine phosphatase receptor type C)
- EDEM1 (ER degradation enhancing alpha-mannosidase like protein 1)
- NTRK2 (neurotrophic receptor tyrosine kinase 2)
- HUNK (hormonally up-regulated Neu-associated kinase)
- POU4F3 (POU class 4 homeobox 3)
- ADRA2A (adrenoceptor alpha 2A)
- MISP (mitotic spindle positioning)
- ARHGEF10 (Rho guanine nucleotide exchange factor 10)
- SYTL2 (synaptotagmin like 2)
- ETS1 (ETS proto-oncogene 1, transcription factor)
- ITPR1 (inositol 1,4,5-trisphosphate receptor type 1)
- AKAP13 (A-kinase anchoring protein 13)
- PPIE (peptidylprolyl isomerase E)
- ATP1B1 (ATPase Na+/K+ transporting subunit beta 1)
- BAD (BCL2 associated agonist of cell death)
- RASGRP2 (RAS guanyl releasing protein 2)
- TRPM3 (transient receptor potential cation channel subfamily M member 3)
- HUS1 (HUS1 checkpoint clamp component)
- DTX2 (deltex E3 ubiquitin ligase 2)
- CTTN (cortactin)
- NSUN6 (NOP2/Sun RNA methyltransferase 6)
- SMC3 (structural maintenance of chromosomes 3)
- DPY19L2P2 (DPY19L2 pseudogene 2)
- MEAK7 (MTOR associated protein MEAK7)
- USP15 (ubiquitin specific peptidase 15)
- RELB (RELB proto-oncogene, NF-kB subunit)
- NUP88 (nucleoporin 88)
